Organism: Rattus norvegicus
Source: Enrichr library DrugMatrix
Set type: genes differentially expressed in rat or human cells and tissues after a compound
Resource: https://ntp.niehs.nih.gov/drugmatrix/

Up-regulated or higher (300):
Pacc1, Mif, Acadm, Park7, Tbce, Akr7a3, Rhoa, Acaa2, Wbp2, Puf60, Hprt1, Pnp, Mgst1, Sdhb, Acsl4, Mal2, Cpeb4, Mtarc2, Hp, Urah, Chmp5, Sumo3, Gpha2, Cideb, Dhrs3,
Pigr, Cela1, Ugt2b15, Pck1, Tmem53, Gsta2, Myo1b, Lrp1, Jun, Pgap6, Uox, Cyp2c6, Crot, Sulf2, Slc22a1, Trap1, Eif2s1, Retsat, Gusb, Cyp1a1, Prkd3, Gstt3, Ltap1, Mcee, Zfp36,
Cops9, Pitpnb, Snrnp27, Cstb, Asgr2, Pmpca, Tmed7, Prodh2, Tmem256, Mpc1, Gars1, Slc38a2, Acsm2, Nudt14, Iah1, Nhej1, Cfi, Pon1, Mrfap1, Cyp2c22, Cyp2e1, Atp5f1c, Ces1c, Hmgn1, Tln2,
Akr1d1, Amfr, Rps17, Baat, Hspe1, C9h2orf69, Ppp2cb, Cd74, St3gal6, Tcea3, Selenop, Adh1c, Bsg, Glul, Rps19, H1f0, Rps15, Hectd1, Orm1, Nfe2l2, Abcb11, Hsd3b7, Abca8a, Anpep, Selenof,
Cbln2, Pccb, Rpl39, Pecr, Cenpm, RGD1561181, Cd302, Vps51, Glrx3, Naxe, Acadvl, Kcna2, Psmd13, Jade1, Txnip, Lcat, Mrps25, Hnrnpk, Ei24, Cyb5a, Nek7, Mrps33, Anp32a, Pabir1, Cbr4,
Fam162a, Spcs3, Tbca, Tubb4b, Churc1, C18h18orf32, Samm50, Pfdn1, Rnls, Insig2, Napa, Gstm1, Gsta3, Agxt2, Ephx1, Gamt, Aldh6a1, Acaa1b, Nop9, Dusp3, Tmem205, Tgm2, Bax, Lrig3, Psmb7, Rmnd5a,
Sephs2, Rab11a, Laptm4b, Serpind1, Ifrd1, Nipsnap3a, Plk2, Lyplal1, Map4k3, Lgals3bp, Clu, Tsc22d1, Ephx2, Adss2, Psmb9, Cyp4f6, Fdft1, Alb, Rdh5, Actl6a, Slc25a25, Thnsl2, Copz1, Nit2, Slc22a18,
Larp4b, Etf1, Tacr1, Pfdn5, UGT1A6, Acadl, Rpl23, Stag1, Cert1, Bpnt1, Cxcl12, Aifm1, Serpina7, C3, Perp, Cisd1, Zfp36l1, Atp6v0b, Nudt16l1, Ccng1, Cth, Uso1, Use1, Nrbp2, Rarres2,
Guk1, Selenoi, F5, Eef1b2, LOC302085, HIST1H4B, Acsl3, Slc39a4, Cyp51, Enc1, Lgals8, Vps36, Itih3, Atp5mc2, Phlda3, Ubqln1, Asgr1, Reln, Klf6, Sqor, Ier2, Serping1, Cyp7a1, Sar1b, Mrps7,
Nr1h3, Ubl3, Csad, Naxd, Xylb, Dusp11, Sec22b, Cycs, Psmc2, Slco2b1, Taldo1, Tpt1, Emc2, Crym, Cr1l, Proc, Cdkn1c, Tnfrsf9, Acox2, Cdkn1a, G0s2, Gc, Cmbl, Nme1, Mat2b,
Ndufa5, Slc38a4, Ndufaf8, Alcam, G6pc1, Tst, Gbe1, Olr59, Pah, C9, Hrg, Gfm1, Dus1l, Mgmt, Cyp3a23-3a1, Cp, Vmp1, Ndufb8, RGD1565157, Cartpt, Ndufb11, Enpp2, Slc19a2, Scp2, Smagp,
Crb3, Haao, Ldhd, Ppp1r3c, Rfx7, Mrpl53, Cyp3a18, Skap2, Cdc50a, Nr1h4, Btg2, Gnb1, Rnf19a, Mst1, Tm4sf4, Fbxo9, Ccs, Acad8, Psmb3, RT1-Da, Nit1, Slc2a2, Polr2i, Rrp7a

Down-regulated or lower (300):
Adora3, Cdc42, Snx3, Rpl6, Ibsp, Ca3, Nedd8, Rps20, Adipor2, Rpsa, Il1rap, Jchain, C1qbp, Ldhal1, Hmga2, Mpst, Aadat, Irak1, Herpud1, Raly, Nop53, Ccdc47, Fabp7, Tspan12, Pemt,
Fetub, Nrep, Pgam1, Ddc, Gabarap, Fmo5, Bmp1, Srd5a1, Nlgn2, Ndufb10, Emc10, Ak3, Apoc1, Acss2, Hsd17b6, Agt, Mogs, Cox5a, Shmt2, Prdx4, Psma5, Snrnp25, Nupr1, Papss2, A2m,
Rab5if, Fth1, Atp5mc1, Ahcy, Rbbp7, Wbp1l, Mrpl17, Cyp1a2, Ebp, Sult2a1, Nnt, Sub1, Tuba1b, Clec4f, Lman1, Emc3, Hmgb2, Fgb, Uqcrh, Tmem50a, Prodh1, Cpt1a, Ethe1, Macroh2a1, Cpq,
Tmed2, Plbd2, Apoa5, Ca5a, Fads2, Npm1, Ccl6, Snrpel1, Sds, Chka, Kynu, Spp2, Aldh3a2, Lmbrd1, Furin, Serpina3m, Serpini2, Sult1e1, Hadh, Snx5, Creg1, Acly, Acta2, LOC100910973, Rbp1,
Serpina10, Phb2, Nipsnap1, Slc40a1, Ghdc, Clp1, Sigmar1, Pmvk, Reep6, Slc46a1, Ftcd, Upb1, Fbp1, Egfr, Decr1, Prph, Grhpr, Bkgd, Nsdhl, Apoa2, Slc22a7, Swi5, Txn1, Vegfa, Hspa8,
Rpl32, Enpep, Sult1a1, Tmem150a, Ebpl, Ak2, Marchf6, Ppp2ca, Gls2, Atp5mf, Atp5f1a, Slc37a4, Apoe, Rpl10, Fads1, Rps5, Prdx2, RGD1564906, Adtrp, Agpat2, Cldn3, Calm2, Snrpb, Erp29, Tob2,
Timm10, Pgk1, Tubb5, Rack1, Tgoln2, Rps8, Fasn, Akr1c14, Pdia4, C1qa, Rpl12, Cd14, Sod1, Hacl1, Fcgrt, Gnmt, Pts, Ehhadh, Rps3a, Dgat2, Mxd4, Dcxr, LOC498277, Maob, Psma1,
Dnajc9, Pxmp4, Ran, Retreg1, SULT1C1, Aspg, Cops2, Fcna, Uqcrc2, Apcs, Adi1, Tmt1a, Ap2m1, Eci3, Luc7l2, Serpina3n, Tars1, Nme2, Fabp1, Lipc, Acsl1, C1h11orf98, Scarb1, Map2k5, Ndufv2,
Hao2, Rpl29, Hsbp1, Rps6, Sdcbp, Macrod1, Mbl1, Mrps5, Azgp1, Os9, Degs1, Slc16a1, Ugdh, Selenow, Stac3, Cyp2c11, Cdo1, Rps11, Comt, Vdac3, Mfn2, Cpt2, Tsku, P4hb, Cept1,
Hmgb1, Pklr, Ang, Bckdhb, Acy1, Oaf, Ttn, Enpp3, Trim28, Csrp1, Gjb1, Abat, Otc, Secisbp2l, C1qc, Pdia5, Atp2b1, Rnase4, Atp5po, Depp1, Pttg1ip, Isca2, Dynll1, Psma6, Faap24,
Polg2, Nlrp6, Bri3, Smad5, Sec11c, Ndufb5, HSD3B, Mrpl41, Vkorc1, Kdelr2, Sts, Pcbp1, Son, Acox1, Cdkn2c, Vtn, Popdc2, Timm23, P2ry2, Pxmp2, Grn, Tmed9, Capn15, Rpl10a, Abi1,
Ppif, Rheb, C1qb, Ldha, Pdia3, Manf, Rcbtb2, Serpina3c, Tmem14c, Glod5, Psmb2, Prr14, Creld2, Cavin3, Atp5f1d, Cbs, Gck, Ctss, Cfl1, Stmn1, Smim14, C4bpb, Sdf2l1, Asic3, Ndufs2

Gene list: Aflatoxin B1-0.3 mg/kg in CMC-Rat-Liver-5d
